Plasma Membrane Protein Composition PMID16615899
Homo sapiens, Enrichr library HDSigDB Human 2021

Study: PMID:16615899
Set type: gene signatures collected for Huntington's disease research
Resource: https://www.hdinhd.org/

Genes (256):
ABCA6, ABCE1, ABCF1, ACACA, ACACB, ACAT2, ACLY, ACOX2, ACSL1, ACSL5, ACSS2, ACTR2, ADH1A, ADH1B, ADH1C, AGL, AK4, AK4P3, AKR1C1, AKR1C2, AKR1C3, AKR1C4, AKR7A2, AKR7A3, AKR7L,
ALB, ALDH1A1, AP2A1, AP2A2, AP2B1, AP2S1, AP3B1, APOA1, APOA4, APOE, ARCN1, ARF1, ARF4, ARPC3, ASGR1, ASL, ATP6V1A, BBOX1, BZW1, C4A, C4B, C4B_2, C5, CAND1, CAPZA1,
CAPZA2, CCT2, CCT3, CCT4, CCT5, CCT6A, CCT8, CD1D, CDV3, CLEC4F, CLTB, CLTC, CLU, COMT, COPA, COPB1, COPB2, COPE, COPG1, COPG2, COQ8A, CPS1, CRYZ, CTH, CYP1A1,
CYP1A2, CYP2A13, CYP2A6, CYP2A7, CYP2C18, CYP2C19, CYP2C9, CYP2D6, CYP2D7, CYP2F1, CYP2F2P, CYP4F11, CYP4F12, CYP4F2, CYP4F3, CYP51A1, DERA, DNM2, DNM3, EEF1A1, EEF1A1P5, EEF1A2, EIF2S2, EIF2S3, EIF2S3B,
EIF3G, EIF4A1, EIF4B, EIF4E, EIF4G1, EIF4G3, EIF4H, ENO1, ENO3, EPPK1, FAH, GAK, GLYCTK, GMPPB, GNAO1, GOLPH3, GPD1L, GSTM1, GSTM2, GSTM5, GSTT1, HAGH, HNRNPA2B1, HNRNPAB, HNRNPC,
HNRNPCL1, HNRNPCL2, HNRNPCL4, HNRNPD, HNRNPF, HNRNPH1, HNRNPU, HSD17B11, HSD17B13, HSD17B6, HSD17B7, HSD3B1, HSD3B2, HSPA1A, HSPA1B, HSPA1L, IFITM1, IFITM2, IFITM3, IGF2R, ITM2B, IYD, KRAS, KRT18, KRT19,
KRT5, KRT6A, KRT6B, KRT6C, KRT72, KRT73, KRT75, KRT76, KRT78, KRT8, KRT90P, LASP1, LDHA, METAP1, MIF, MTHFD1, NAA15, NAA50, NIT1, NUCLEOLIN, OLA1, PAICS, PAPSS2, PKLR, PRPSAP1,
PTBP1, PURB, PYGB, PYGL, RAB10, RAB11B, RAB14, RAB15, RAB18, RAB1A, RAB35, RAB4A, RAB4B, RAB8A, RAN, RAP1A, RDH16, RHOA, RPL14, RPL17, RPL27A, RPL31, RPL34, RPL36A, RPL36AL,
RPL7, RPL8, RPL9, RPS10, RPS11, RPS14, RPS2, RPS21, RPS23, RPS25, RPS3A, RPS8, RPS9, SDS, SEC13, SEC31A, SEPSECS, SEPTIN11, SERPINA1, SERPINA3, SLC27A2, SNX1, SNX2, SNX5, SNX9,
STBD1, STRAP, STX16, SURF4, TDO2, TF, TKT, TLN1, TLN2, TM7SF2, TPM1, TTC39C, TTPA, UGP2, UGT2B10, UGT2B11, UGT2B15, UGT2B17, UGT2B28, UGT2B4, UGT2B7, UPF1, USO1, VAMP8, VAT1,
VIM, VPS26A, VPS35, WDR1, XYLB, YBX1
